CSNK1G3
Homo sapiens, Harmonizome dataset CM4AI KOLF21J CRISPRi Gene Perturbation Atlas

casein kinase 1, gamma 3. This gene encodes a member of a family of serine/threonine protein kinases that phosphorylate caseins and other acidic proteins. A related protein in the African clawed frog participates in the transmission of Wnt/beta-catenin signaling. Alternatively spliced transcript variants encoding multiple isoforms have been observed for this gene. [provided by RefSeq, Jul 2012] (NCBI Entrez Gene Database, 1456)

Set type: gene perturbation
Association: gene-gene perturbation associations by differential expression of gene A following perturbation of gene B
Measurement: gene expression by RNA-seq

Increased expression (249):
PASD1 P2RY6 NXPH4 PDIA2 NOXO1 SSTR1 PNMA5 PEAR1 IL5RA GJA10 LRRC55 TUBB8 OPRL1 MOCS1 KLRK1 P2RY2 PIGZ GJA5 SIX3 SIX1 PLEKHG7 SPANXB1 DNAJC5B LRRC8E IZUMO3
ENTHD1 OTUD6A ADAMTSL5 BHLHE40 CYP27B1 OVCH1 ACY3 PRDM1 TDO2 SLC10A6 NR4A2 CLCF1 ACRBP ST8SIA4 PODN SLC39A12 BMP2 DRP2 HCST MOGAT3 KCNE4 PSCA CRIP1 BRI3BP LRRIQ4
MUC20 CRYGN IL2RB TWIST1 SPMIP10 ROPN1L ROPN1B AVPR1B CLDN14 CLDN16 RHCE SLC2A9 TMPRSS7 OR52K2 TMEM196 GC ZAR1 HAO2 RTL9 IRF2-DT REELD1 CIMAP1B MDFIC2 SMIM35 CALHM4
SERTM2 UBE2L5 DNAAF6 GARIN1A CABCOCO1 DOK2 LY6H GOLGA6L4 OR8D4 IL31RA TNFRSF18 NXPE2 CLDN5 WDR38 MAP1LC3C ACTL8 SPDYE6 USH1G HAPLN2 GJD2 CCR4 LY6K UGT2B7 MAP6D1 FAM228A
GATA3 CSAG3 FAM107A GDF9 VCX3A TSPO2 SBSN MEP1B OR5A1 MR1 LYG1 C11orf91 CLRN2 ANKRD65 BPIFB1 SPATA3 FASTK CYS1 C22orf42 P2RY13 ANKRD20A1 AMIGO1 EDN3 CSF3R MAPK11
OR1B1 PLA2G4D PKLR KRT17 DES GP1BB GFI1B TMEM132D SERPINB2 FBXO47 KLK5 GPRC6A ARHGAP40 LAMB4 PPP1R27 PSMB7 CCDC170 GALNTL5 FOXS1 ART4 ITGAD ITGAM SLN CYTH4 ILDR2
FSHR SAMD5 TIGIT FGR CFAP61 PYGO1 ACOT11 PDPR SLC22A31 LHX2 CHST5 KCNJ10 CYP3A43 TMPRSS12 MSLN OR10G4 PIK3R6 PRAP1 CD8B TMX1 MSANTD1 ANXA1 FXYD3 CD34 DBH
LPA IL17B MYOZ2 STOML3 SERPINC1 NPAS4 MST1 FUT5 MMP3 ZNF396 EPO ABCA13 CCDC169 NPIPB2 MORN3 APBA1 CIMAP2 UAP1L1 NMBR CATSPERD SULT2B1 F11 LRRIQ1 SLFN5 GPLD1
FBXO15 GDPD1 ARL8A NCKAP5 MAPK7 PTPA AP2B1 MMAA CCDC61 PLEKHG4B SCD5 INO80E UBP1 MRPL52 SBNO1 CARF TSC2 PPL ZBED8L EVA1B RGS7 C1QTNF6 SLFNL1 NPRL2 ANKRD46
METTL2B CCNE1 CAND2 ZNF217 FANCB EPB41 PLK4 IST1 CCDC93 RNGTT CELF2 INTS12 MBD2 KLHL2 SLC7A8 CDC123 CENPA CACNG7 PRLR PEX13 ZNF573 LHPP FBP2 ATAT1

Decreased expression (120):
ITGA2B, ESCO2, FRMD4A, SRM, SRP9, BACH2, FAM194C, SMG1, OSCP1, EFCAB5, UTP3, SLC15A2, VSIG1, DTD2, ZNF674, ABCD1, ZNF501, PDK2, MAP10, SPATA17, ADGRL1, ZNF653, RGS5, CFAP90, ORMDL1,
GNB3, TEDC1, LSMEM1, RADX, NFIX, PTH2R, WNK1, NSA2, CIZ1, SLC15A1, SLC6A11, TAOK2, MARCHF8, ERAP1, RPL10, LRRC4, RAB8B, CACYBP, LDB2, RPL23A, CHRM5, GPR87, SLC71A1, CACNG4, APOLD1,
BIK, FHL2, NPAS3, RAB3C, SCARF1, FER1L6, XIRP2, RXFP1, EOLA1, BTN1A1, SSC5D, BTNL2, NPIPA7, SOX21, CAPN11, KLHL31, LLGL2, OR2A14, C4orf50, PCDHGC3, SPINK1, RNASE1, FAM216B, GLRB, TRAF3IP3,
COL12A1, ETV2, AGA-DT, BNIP3L, PODNL1, SLC5A5, PRSS27, FAM86B2, PRTN3, C1QTNF12, MATCAP2, CATSPERQ, SACK1D, ULK3, PRR36, FAM89A, LRP6, HINT1, PIWIL4, KIAA0513, HMCES, NUP50, ZNF852, ZNF746, RRAGD,
P2RY1, DHX38, CLK1, DNAJC13, COMMD1, TRAP1, FOXL2, RASSF4, TIMM17B, SEZ6, PLGRKT, DTWD1, CLDND1, PHF21B, PLEKHM2, GABRE, CREB3L1, POLR3GL, MTG1, SMARCE1
